Organism: Homo sapiens
Source: CM4AI KOLF21J CRISPRi Gene Perturbation Atlas, Harmonizome

Up-regulated genes (231):
ABI3BP, ACTR3C, ADAT3, ADH1C, AFM, AGXT2, AHR, AKR7L, ANXA5, AOPEP, APLN, ARHGAP21, ASB14, ASCL3, ATG3, BCL2A1, BDH2, BDKRB2, C16orf78, CABP4, CACNA1S, CALR3, CAPN7, CBFB, CCL25,
CCN3, CCR7, CCR9, CD5, CD69, CDCP2, CDH5, CFAP47, CFAP65, CHRNA6, CLBA1, CLDN16, CLDN22, CLEC17A, CLEC3A, CLVS1, CNR2, CSMD3, CSRP3, CTSF, CTXND1, CXCR4, CYP2E1, DDX43, DEFB108B,
DGAT2L6, DMTN, DRC1, DRC12, DUSP26, EFR3A, EIF4E1B, ENDOG, EPB41L4A, ESX1, F7, FA2H, FADS6, FAM237A, FITM1, FNDC1, FRK, G6PC1, GARIN2, GARIN5B, GGPS1, GJA5, GJC2, GLRA3, GLYAT,
GNG13, GPN1, GPR179, GPR35, GSK3B, GTSF1, H2AC14, H3C13, H4C9, HEPHL1, HK3, HKDC1, HNF4G, HSPA1L, HSPB6, HSPB9, HTD2, HTR1B, HTR2A, IDO1, IGFL3, IGSF11, IL1B, IL31RA, IL5,
IRX1, ITGB2, ITGBL1, KCNE2, KCNIP3, KCNJ14, KIF12, KLHL28, KLKB1, KRABD1, KRT13, LDHAL6A, LDHAL6B, LITAFD, LMO3, LOC124903233, LRRC38, LYST, MAP1LC3A, MESP1, MIA2, MMP12, MNX1, MOGAT3, MPZL2,
MSS51, MTMR11, MXRA5, MXRA8, MYH15, MYOT, NALCN, NANOS2, NFILZ, NIBAN3, NIPAL4, NLRC4, NMUR2, NR5A1, NRGN, NRROS, NT5DC4, NTN5, NWD2, OC90, OCSTAMP, OR1L6, OR2B6, OR52E5, OR5H6,
OR7D2, OR9H1, OSGIN2, P2RX6, P2RX7, P2RY2, PCDHB7, PCDHGA7, PDGFRA, PDILT, PDK4, PGR, PHF10, PHF24, PNKP, PPP1R3A, PREX2, PSG11, PSG5, PSMD4, PSTPIP1, PTGER4, PTGS1, RABGAP1L, RAD52,
RGPD3, RHBDL1, ROS1, RPL3L, RTP5, SCARA3, SDR16C5, SELPLG, SERINC1, SERPINA10, SETD7, SLC10A3, SLC11A1, SLC23A3, SLC26A4, SLC45A2, SLC6A17, SLC9A4, SLC9C2, SLITRK2, SNAP25, SORT1, SOX18, SPEM2, ST14,
SULT6B1, TAS2R43, TENM3, TEX13A, TEX38, TFEC, TLR8, TMC2, TMEM119, TMEM225B, TMEM86A, TMEM86B, TPPP3, TPSB2, TSPAN32, TTYH2, UBXN1, UPK3B, UTS2R, VIT, VWA2, VWA3A, WDR93, ZC3H11B, ZIC4,
ZNF467, ZNF560, ZNF763, ZNF792, ZSCAN4, ZSWIM2

Silenced gene: FKBP8
